Organism: Homo sapiens
Source: Enrichr library LINCS L1000 Chem Pert
Set type: genes differentially expressed after treatment with a drug or compound
Resource: https://clue.io/

Up-regulated or higher (87):
HNRNPL, LHFPL6, HLA-DRA, KCNQ1, BHMT2, NOTCH1, LAMA3, HMGXB4, PIK3R3, TMEM259, PROS1, CANT1, GTF2E2, WASHC3, IGHM, SEPTIN6, ITGA2, RMC1, PPP1R3D, CINP, ACOT9, CDC14B, DHX38, STUM, KCNK10,
ITGA2B, ENPP1, ECEL1, ASS1, DAG1, MIF, RFX1, FAM184A, CDC25A, DNPH1, KNOP1, ITCH, ARL4C, BABAM2, CCND2, HSPH1, ATF7IP, EPS8L1, DDX27, ALG8, TENT4A, DPY19L2P2, ABCC6, PNP, BTN2A2,
C1QB, PAICS, APOA1, NFKB2, ANGPTL2, APMAP, CNOT4, TOR1A, ALDOB, MELK, ACTL7A, COL1A1, C6orf120, NEU2, CDK10, NIBAN1, ELK1, APBB2, C6orf62, LDLRAP1, ARHGDIA, CDK16, ACAT2, ZNF862, SLC35B1,
GP9, AOX1, TCP10L3, GOLGA1, CTNNA1, NT5DC2, ZNF586, PTK2B, TMEM97, C1QA, NSUN6, AKAP9

Down-regulated or lower (166):
AARSD1, AASDHPPT, ABI2, ACVR1, ADA, ADCY2, ADSL, AGAP2, AHR, AKIRIN2-AS1, AKR1A1, AKT3, ALG12, ALMS1, ALX3, AMACR, ANK1, ANK2, APEH, APOBEC3G, APRT, ARHGAP25, ARHGAP32, ARHGAP33, ARHGEF3,
ARL3, ARMC9, ASAP2, ASAP3, ASGR1, ATF4, ATMIN, ATP6V1C1, ATP8A1, ATRAID, ATXN3, ATXN7L1, B2M, BABAM2, BCLAF1, BCR, BHLHE40, BICD2, BLCAP, BLK, BLOC1S1, BPHL, CA4, CACNB1, CACYBP,
CAD, CALY, CASP1, CASP6, CAV1, CCDC81, CCDC91, CCZ1, CD24, CD247, CD52, CD55, CD63, CDC25B, CDC45, CEBPA, CENPE, CFLAR, CHRNA4, CLDN7, COL19A1, COMMD4, CREB1, CREBBP, CRYZ,
CTSE, CUL4B, CYSLTR2, DARS1, DENR, DGCR6L, DICER1, DMAC2L, EEF1D, EIF3M, EIF4G1, EMP1, EPHB1, EPRS1, FAM131B, FBLN1, FDFT1, FERMT2, FRMPD4, FUBP1, GAPDH, GNAT1, GPR65, HAX1, HBB,
HDAC6, HESX1, HNRNPA3, HSD17B11, ID3, ID4, IER3IP1, IL1A, IL22RA1, ILK, IQGAP1, ISG20, ITGB5, JPT2, KNL1, KRT16, LILRB3, LINC01565, LSM5, MFNG, MUC1, MVB12B, NCKAP1, NOSIP, NPHS1,
NPHS2, NUCB2, NUP133, NUP98, OAZ2, PCLAF, PDE4DIP, PIGB, PLK1, POLR1HASP, PPAN, PPFIBP2, PPIA, PPP2R5B, PPP2R5D, PRKAR1B, PTGDR, PTPN22, RAC2, RBMS1, RFC2, RFX5, RITA1, RUVBL1, SH3BP5,
SHB, SNHG32, ST8SIA3, STAT3, TAX1BP1, TCERG1, TCF12, TESK1, TUBB6, VCL, ZNF132, ZNF839, ZNF84, ZNRF4, ZP2, ZPBP

Set: CPC012 SKB 24H-s1030-10.0
